KCNIP3 KO MOUSE GSE16874 CREEDSID GENE 1030 UP
Mus musculus (genes given as human orthologs), ChEA3 benchmark signatures

Content: genes that go up after a single transcription factor is knocked out, knocked down or overexpressed (GEO study)

Genes (301):
ABCA1, ACKR2, ACKR3, ACOD1, ACTN1, ADAM8, ADAMDEC1, ADGRE1, ADGRE4P, ADGRG5, ADSS1, AHSP, AIF1, ALAS2, ALDH1A1, ALOX15, ALOX5, ALOX5AP, ANXA1, ANXA3, APOBR, APOC2, APP, AQP1, ARL6IP5,
ASB2, ASNS, ATIC, ATXN1, AXL, BPGM, C1QA, C1QB, C1QC, C3, CAMP, CAP1, CASS4, CCL5, CCR1, CCR2, CCR3, CD14, CD163, CD177, CD300LB, CD68, CD9, CDC42EP2, CDR2,
CEBPD, CFP, CHAC1, CKB, CLEC4D, CLEC4E, CLEC5A, CLEC7A, CLN8, COMT, CREG1, CRISP1, CSF1R, CSF3R, CST3, CTBP2, CTSB, CTSD, CTSE, CTSG, CXCL2, CXCL9, CYP39A1, DDX3Y, DERL3,
DMXL2, DYNLT2B, EBI3, EGR1, EIF4A1, ELANE, EMB, EMILIN2, ENTPD1, EPX, ERMAP, EVI2A, F13A1, F2R, F5, FCER1G, FCGR3A, FGL2, FMNL2, FN1, FNDC3B, FPR1, FPR2, FRMD4B, FYB1,
G0S2, GATA1, GDA, GFI1B, GLIPR2, GLRX, GPR132, GPR34, GPR35, GRN, GSR, GSTM5, GYPA, GZMA, H2BC4, HACD1, HACD4, HCAR2, HCK, HDC, HEBP1, HEMGN, HFE, HIGD1C, HMBS,
HMOX1, HNRNPLL, HP, HPGD, HSP90B1, ID2, IER3, IFI44, IFI44L, IFITM1, IFITM2, IFITM3, IGSF6, IL1B, IL1R2, IL5, IL9R, INPP4B, ISG15, ISG20, ITGAM, ITGAX, ITM2C, ITPRIPL2, KCNN4,
KEL, KLF1, KLRD1, KLRK1, KRT80, LAIR1, LCN2, LDLRAD3, LGALS1, LGALS3, LGALS3BP, LILRB1, LILRB4, LIN7C, LRG1, LST1, LTF, LTK, LY96, LYNX1, MCEMP1, MCUB, MEFV, MERTK, MMP8,
MMP9, MPEG1, MPLKIP, MPO, MRC1, MS4A3, MSH5, MSRB1, MYEF2, MYO1F, NCAPG2, NCOA7, NDEL1, NEBL, NEDD4, NFAM1, NFE2, NIBAN1, NKG7, NR1I3, NR1I4, NR2F6, NXPE2, NXPE4, OOSP1,
P2RY14, PADI4, PARP12, PDIA4, PGLYRP1, PHF10, PIK3R4, PILRA, PIM1, PLA2G7, PLBD1, PLD4, PLPP5, PLSCR1, PLXND1, PNPO, PPBP, PPFIBP2, PRG2, PRG3, PRKAR2B, PRNP, PRTN3, PSAP, PSTPIP2,
PTGR1, PTGS2, PTPN14, PTPN22, PTPRO, PXDC1, PYCR2, PYGL, RAB32, RAP1GAP2, REXO2, RGCC, RHAG, RND3, RSAD2, RUNDC3B, S100A11, S100A4, S100A6, S100A8, S100A9, SAPCD1, SASH1, SCARB1, SELENON,
SELENOP, SELPLG, SEMA4A, SIGLEC5, SIRPA, SLAMF9, SLC11A1, SLC2A9, SLC38A5, SLC40A1, SLC45A3, SLC4A1, SMPDL3A, SMYD2, SNCA, SPIC, SPTA1, SQOR, TAL1, TBC1D2B, TBC1D8, TENT5C, TFEC, TGFBI, TGM2,
TIFAB, TLCD2, TLR2, TMCC2, TMCO1, TMEM176A, TMEM176B, TMEM51, TMEM71, TNFAIP2, TNFRSF14, TNFRSF17, TNFRSF1A, TNFSF13, TREM1, TREML4, TRIM10, TYROBP, UBE2C, UGT1A10, VASP, VCAM1, XBP1, ZC3H12C, ZC3H4,
ZYX
